Organism: Homo sapiens
Source: Harmonizome dataset Tahoe Therapeutics Tahoe 100M Perturbation Atlas
Set type: drug perturbation
Association: gene-drug perturbation associations by differential expression of gene following drug perturbation
Measurement: gene expression by RNA-seq

Increased expression (100):
- SAMD4A (sterile alpha motif domain containing 4A)
- IGFBP3 (insulin like growth factor binding protein 3)
- GRB10 (growth factor receptor bound protein 10)
- LIMCH1 (LIM and calponin homology domains 1)
- VEGFA (vascular endothelial growth factor A)
- CANX (calnexin)
- EEF2 (eukaryotic translation elongation factor 2)
- LPP (LIM domain containing preferred translocation partner in lipoma)
- LAMB3 (laminin subunit beta 3)
- EFNA5 (ephrin A5)
- PLEC (plectin)
- PPP1R15A (protein phosphatase 1 regulatory subunit 15A)
- P4HA1 (prolyl 4-hydroxylase subunit alpha 1)
- MYH9 (myosin heavy chain 9)
- PCBP2 (poly(rC) binding protein 2)
- FNDC3B (fibronectin type III domain containing 3B)
- APLP2 (amyloid beta precursor like protein 2)
- GPRC5A (G protein-coupled receptor class C group 5 member A)
- ARRDC3 (arrestin domain containing 3)
- GBE1 (1,4-alpha-glucan branching enzyme 1)
- ZSWIM6 (zinc finger SWIM-type containing 6)
- SUPT5H (SPT5 homolog, DSIF elongation factor subunit)
- EXT1 (exostosin glycosyltransferase 1)
- SLC2A1 (solute carrier family 2 member 1)
- MICAL3 (microtubule associated monooxygenase, calponin and LIM domain containing 3)
- CD109 (CD109 molecule)
- CALR (calreticulin)
- FNIP1 (folliculin interacting protein 1)
- SMURF1 (SMAD specific E3 ubiquitin protein ligase 1)
- GOLGB1 (golgin B1)
- AHNAK2 (AHNAK nucleoprotein 2)
- BZW1 (basic leucine zipper and W2 domains 1)
- FLNB (filamin B)
- MCL1 (MCL1 apoptosis regulator, BCL2 family member)
- FTH1 (ferritin heavy chain 1)
- RAI14 (retinoic acid induced 14)
- SEMA4B (semaphorin 4B)
- RCOR1 (REST corepressor 1)
- KMT2C (lysine methyltransferase 2C)
- TSC22D2 (TSC22 domain family member 2)
- SEMA3B (semaphorin 3B)
- FAM13A (family with sequence similarity 13 member A)
- CTSB (cathepsin B)
- SEC31A (SEC31 homolog A, COPII component)
- MYO1E (myosin IE)
- TMSB4X (thymosin beta 4 X-linked)
- ANXA2 (annexin A2)
- TTC3 (tetratricopeptide repeat domain 3)
- RNF213 (ring finger protein 213)
- ARID4B (AT-rich interaction domain 4B)
- BLZF1 (basic leucine zipper nuclear factor 1)
- MSI2 (musashi RNA binding protein 2)
- DYNC1H1 (dynein cytoplasmic 1 heavy chain 1)
- NAV2 (neuron navigator 2)
- HLA-A (major histocompatibility complex, class I, A)
- AGAP1 (ArfGAP with GTPase domain, ankyrin repeat and PH domain 1)
- RPSA (ribosomal protein SA)
- TIMP2 (TIMP metallopeptidase inhibitor 2)
- QSOX1 (quiescin sulfhydryl oxidase 1)
- ERBIN (erbb2 interacting protein)
- HNRNPC (heterogeneous nuclear ribonucleoprotein C)
- VCL (vinculin)
- ITGA3 (integrin subunit alpha 3)
- ABCA1 (ATP binding cassette subfamily A member 1)
- DDX60 (DExD/H-box helicase 60)
- UBE2H (ubiquitin conjugating enzyme E2 H)
- ARHGEF3 (Rho guanine nucleotide exchange factor 3)
- RERE (arginine-glutamic acid dipeptide repeats)
- SPTBN1 (spectrin beta, non-erythrocytic 1)
- PFKFB3 (6-phosphofructo-2-kinase/fructose-2,6-biphosphatase 3)
- AHNAK (AHNAK nucleoprotein)
- TANC2 (tetratricopeptide repeat, ankyrin repeat and coiled-coil containing 2)
- TMEM165 (transmembrane protein 165)
- FLNA (filamin A)
- KDM2A (lysine demethylase 2A)
- ATP11A (ATPase phospholipid transporting 11A)
- ABL2 (ABL proto-oncogene 2, non-receptor tyrosine kinase)
- HSP90AB1 (heat shock protein 90 alpha family class B member 1)
- ST14 (ST14 transmembrane serine protease matriptase)
- PLOD2 (procollagen-lysine,2-oxoglutarate 5-dioxygenase 2)
- DTNA (dystrobrevin alpha)
- CTBP2 (C-terminal binding protein 2)
- HSP90B1 (heat shock protein 90 beta family member 1)
- KDM5B (lysine demethylase 5B)
- FBXO32 (F-box protein 32)
- ARIH1 (ariadne RBR E3 ubiquitin protein ligase 1)
- SH3KBP1 (SH3 domain containing kinase binding protein 1)
- GFPT1 (glutamine--fructose-6-phosphate transaminase 1)
- FHIP1A (FHF complex subunit HOOK interacting protein 1A)
- P4HB (prolyl 4-hydroxylase subunit beta)
- TUFT1 (tuftelin 1)
- MYOF (myoferlin)
- PKM (pyruvate kinase M1/2)
- POLR2A (RNA polymerase II subunit A)
- RBM47 (RNA binding motif protein 47)
- TRIO (trio Rho guanine nucleotide exchange factor)
- HUWE1 (HECT, UBA and WWE domain containing E3 ubiquitin protein ligase 1)
- PFKFB4 (6-phosphofructo-2-kinase/fructose-2,6-biphosphatase 4)
- PDLIM5 (PDZ and LIM domain 5)
- TBC1D22A (TBC1 domain family member 22A)

Decreased expression (100):
GAPDH, NAMPT, FTL, NPM1, DCBLD2, S100A6, ASPH, TPT1, CALM2, NUCKS1, TOP2A, RPS23, TMSB10, RPL32, PTMA, HSPA5, MT2A, ALCAM, RPLP2, POTEF, HMGA1, RPS6, HSP90AA1, AREG, TFG,
CTNNB1, HIF1A, ZFP36L1, RPS19, S100A10, RPL12, RPL34, RACK1, IFI27, RPL19, RPL7, PAPOLA, MSMO1, RPL11, ACTG1, RPS13, NFKB1, EIF1, RPS8, RPL23, RPS29, LY6E, DSTN, RPLP0, GOLGA4,
NAP1L1, GPX4, CCNI, RPS2, CLINT1, RPL28, DHX9, RPL15, UBC, RPS24, RPL9, EIF4G2, RPS5, RPL17-C18orf32, RNF145, MKI67, MAL2, RPS25, CCNL1, ERRFI1, TXNRD1, EPCAM, RPLP1, TUBA1B, UPP1,
ANLN, TRA2B, RPL5, RPS3, RPL27A, TAF1D, MAP4K5, RPS15, PPP2R2A, RPS14, RPS21, ITGA2, RYBP, RPL38, TBL1XR1, RPS27A, TM4SF1, FXR1, CDK17, H3-3B, RPL37A, RBM3, SEPTIN7, RPL36A, MDK

Set: Baicalin_NCI-H2347
Baicalin perturbation in NCI-H2347 cell line (Tahoe Therapeutics)
